Organism: Homo sapiens
Source: Harmonizome dataset LINCS L1000 CMAP Signatures of Differentially Expressed Genes for Small Molecules
Set type: small molecule perturbation
Association: gene-small molecule associations by differential expression of gene following small molecule perturbation
Measurement: gene expression by L1000 assay

Increased expression (46):
- PHGDH (phosphoglycerate dehydrogenase)
- ASNS (asparagine synthetase (glutamine-hydrolyzing))
- PIK3CD (phosphatidylinositol-4,5-bisphosphate 3-kinase catalytic subunit delta)
- LCN2 (lipocalin 2)
- ZFP36L2 (ZFP36 like 2 zinc finger CCCH-type)
- MT1H (metallothionein 1H)
- SORD (sorbitol dehydrogenase)
- GATA6 (GATA binding protein 6)
- DUSP4 (dual specificity phosphatase 4)
- AKAP12 (A-kinase anchoring protein 12)
- TSKU (tsukushi, small leucine rich proteoglycan)
- TGFBI (transforming growth factor beta induced)
- RBP1 (retinol binding protein 1)
- CELF2 (CUGBP Elav-like family member 2)
- CAPG (capping actin protein, gelsolin like)
- MYC (MYC proto-oncogene, bHLH transcription factor)
- NEBL (nebulette)
- NEFH (neurofilament heavy chain)
- 1060P11.3
- LIPG (lipase G, endothelial type)
- CCNB1IP1 (cyclin B1 interacting protein 1)
- PHYH (phytanoyl-CoA 2-hydroxylase)
- MT1X (metallothionein 1X)
- MT1F (metallothionein 1F)
- TBX3 (T-box transcription factor 3)
- ZNF91 (zinc finger protein 91)
- SRD5A1 (steroid 5 alpha-reductase 1)
- FAR2 (fatty acyl-CoA reductase 2)
- OLFM4 (olfactomedin 4)
- PGLS (6-phosphogluconolactonase)
- SLC25A13 (solute carrier family 25 member 13)
- MT1E (metallothionein 1E)
- CBS (cystathionine beta-synthase)
- DDIT4 (DNA damage inducible transcript 4)
- DACH1 (dachshund family transcription factor 1)
- MYCL (MYCL proto-oncogene, bHLH transcription factor)
- RARRES1 (retinoic acid receptor responder 1)
- BIN1 (bridging integrator 1)
- PLBD1 (phospholipase B domain containing 1)
- IFITM1 (interferon induced transmembrane protein 1)
- CORO1A (coronin 1A)
- HMOX1 (heme oxygenase 1)
- VIM (vimentin)
- SOX9 (SRY-box transcription factor 9)
- BACE2 (beta-secretase 2)
- PGGHG (protein-glucosylgalactosylhydroxylysine glucosidase)

Decreased expression (45):
ADCY1, ALOX5, AQP3, ARL6IP1, ARMC1, ASPH, CA12, CA2, CCNA2, CDK1, CDKN1A, CDKN2C, COL4A5, CRISP3, DHRS2, DLG5, DNAJC9, ESR1, FOLR1, FXYD2, GRB14, GTF2A2, H1-2, HPGD, ISOC1,
KIF14, LAMP2, LTF, LYPLA1, MUC1, NPY1R, PCLAF, PCMT1, PPIF, PRKAR2B, RRM2, SAR1A, SAR1B, SELENOT, SGK1, SLC1A1, TRAM1, TSPYL5, UBE2A, ZWINT

Set: BRD-K57037351_-666_MCF7_24.0_h_10.0_um
